# PMS2

Organism: Homo sapiens
Source: Harmonizome dataset LINCS L1000 CMAP CRISPR Knockout Consensus Signatures
Set type: gene perturbation
Association: gene-gene associations by differential expression of gene A following perturbation of gene B
Measurement: gene expression by L1000 assay

PMS2 postmeiotic segregation increased 2 (S. cerevisiae). This gene is one of the PMS2 gene family members found in clusters on chromosome 7. The product of this gene is involved in DNA mismatch repair. It forms a heterodimer with MLH1 and this complex interacts with other complexes bound to mismatched bases. Mutations in this gene are associated with hereditary nonpolyposis colorectal cancer, Turcot syndrome, and are a cause of supratentorial primitive neuroectodermal tumors. Alternatively spliced transcript variants have been observed for this gene. [provided by RefSeq, Jul 2008] (NCBI Entrez Gene Database, 5395)

Increased expression (250):
MAP7 DEGS1 JCHAIN IMPA2 PRPF4 TMEM158 CXCL14 CALML5 GUCY1A1 PRDX2 AKR7A2 HPGD SPON2 ZNF586 RAPSN TPD52 TMSB15A HMGB3 SLC6A8 KANK2 RBM3 NPY1R NMU HOXC6 CHN1
PRKAR2B PDGFRA ZSCAN18 RNASE1 RRAGA AKR7A3 NETO2 CXCL9 NID1 TFAP2C CA2 TMEM176B CXCL10 AMD1 CLGN CRIP1 WASHC4 DNAJA3 HBB HOPX CRIP2 TCEAL9 GINS1 SLC3A1 MMP11
HOXB2 COL6A2 MCOLN1 TMEM45A PLIN2 EIF5A NTS IL7R CPM EEF1A2 TUBB2A MMP1 SEMA4C SELENOP ACADVL CD320 CPB1 GGH TWIST1 BST2 POLE2 GNAI1 SUB1 TUBA1A SYNGR3
QPCT HELLS CENPU BEX3 RAB38 HADHA FIS1 ECHDC3 ANXA6 PTCH1 CPVL NUSAP1 LAMP5 INSIG1 PLXNC1 CD36 PDGFRL GUSBP3 ITGAE VCAM1 TOX3 FCGR2A ESR1 RNASE6 FGL2
TMEM106C KRT8 RAD23B FAM13A EIF1AY DCPH1 ANKS1B PTGER4 KDM5D MYO1D KLHL23 NVL ID1 TEX30 RNF144A SDC4 NCAPD3 CXCL11 THY1 DNMT3B TRAF5 SLC7A8 OSBPL8 TSPAN12 KRT1
LAMA5 HOXB6 CD40 DSC1 TNFSF13B PBX1 TM9SF3 RRM2 ECI2 PDZD2 LORICRIN MS4A4A GUCY1B1 ECT2 LUM METRN H2AC25 NDUFA7 CTSH GNG10 SAMSN1 RPS4Y1 BTBD3 TRAPPC4 KLK8
F2R GPR183 SEMA6A RACGAP1 ZW10 FASN TM7SF2 GAS1 NANOG SIDT2 FADS1 CCDC92 IL13RA2 JADE3 ZNF264 SPARC PBK GREM1 AASDHPPT CTSK DGKZ NUP43 ASPN TMEM204 CD300A
DPM3 ADIRF PNMA8A BNIP3 CCNF SOD2 TMX1 TYRP1 ACP5 MMD PCMTD2 NBPF10 RRS1 DDHD2 EXPH5 SLURP1 ERLIN2 SH3GLB2 MCF2L TLE2 GANAB LGALS1 LCE2B RNF130 APPL1
KLK7 UNG ELOVL6 RPS6KA5 ACAT1 RGS1 FKBP1B HMGN5 GATM ABCC5 COL7A1 WDR13 PCCA NDN TMEM165 TAX1BP3 SLCO4A1 GCH1 MAD2L1 SIAH2 LRFN4 ADAT1 PPA2 GUK1 PLAGL1
ARHGAP29 SPRY1 TMEM63A NAA15 PRC1 ACSM3 LGR4 COQ2 PDLIM2 F13A1 UBE2M TYMS DNAJC12 CLEC11A PLEKHF2 PCLAF KRT2 FOXM1 NPEPL1 SLC2A4RG IL7 OIP5 MGLL MDFIC PRKCSH

Decreased expression (250):
LTF, CHAC1, CXCL8, NFATC3, ASS1, AKR1C2, SERPINA3, DKK1, CYP1B1, MYBPC1, HSPA1A, CDKN1A, LCN2, TIMM22, TM4SF1, CEACAM1, GPRC5A, KRT15, XIC, WIF1, ACTG2, CNN1, CNOT4, GABRP, SNAP25,
TGFBR2, STC2, CRYAB, FHL1, SORBS2, CCL20, MYL2, AKR1C1, IKBKE, S100A8, SLC6A14, DES, HSPH1, POLDIP2, SLN, PSMD4, F3, TNNC1, MAL, ANXA1, TTN, HACD1, CEACAM6, GAPDH, MYL1,
MYH11, VEGFA, ATP1A2, CSRP1, DOK5, S100A9, MKNK2, DNAJC2, ATF4, ALOX5, MALL, CKM, ALOX5AP, SCGB1A1, ACTA1, CNTN1, CASP2, CES1, ACTA2, MT1G, ALDH1A3, SLC7A11, SLC2A5, ORM1, KRT17,
CXCL1, WDR7, IL1RN, AKR1C3, SERPINB1, MPO, PRTN3, PDE8B, CAMP, MBD2, S100P, SAT1, THBS4, MYO1B, DCBLD2, GCNT3, CEMIP, GADD45A, DDIT3, CLEC5A, RCAN1, PRSS23, MYOT, COL2A1, ATP10B,
SP100, RALB, HMOX1, AKR1B10, SP140L, TSPAN7, TENT5A, H2BC12, FOXO1, SVIL, BPIFA1, LMOD1, NDRG1, BMP2, LRRN3, H2AC6, SLC35D1, HSPD1, ME2, MAP1A, FGFBP1, ALDH3B1, SMPX, ZIC1, YBX1,
ZDHHC6, ELANE, TSPAN1, TPM3, CXCL5, C1GALT1, ABAT, SLPI, KRT5, MT1H, HBEGF, RGS4, KRT81, MT1M, LDB3, AKAP8, CAPN3, ERAP2, TMBIM1, HAS1, PABPC3, HSPA6, KRT13, TNNC2, CSTA,
CSRP3, ZNF423, CHI3L1, DUOX2, EFEMP1, CD74, HSPB7, ARHGEF6, SPRR3, STATH, MT1X, UPK1B, AP1G1, MVP, LPP, TIPARP, MUC5AC, DNAJB4, LAMC2, CX3CR1, PTK2, GRIA1, ITGA6, ARAP2, CD19,
OSBPL9, HSPA5, RABGGTB, POPDC3, KLF9, CTSE, AK1, IRS1, CD79B, PYGM, ACTN2, NUDT4, RAB6B, HP, BTF3P11, ANXA2P2, MMP7, IFNG, GABBR2, SLC7A1, ARMCX3, INHBA, H2BC5, FERMT1, ARK2N,
MET, ASNS, EIF3H, PHLDA3, MT1E, SIRPA, IL21R, OGA, CYP27B1, AHSG, CTSG, RFTN1, IFRD1, RARRES1, WAC, LHFPL2, BCAT1, ZBED2, STC1, RPL14, LTBP2, TGFBI, IRAG2, GAP43, BAG3,
DEFA4, NARS1, NOLC1, LIF, CYP24A1, GNG5, RPP38, CFB, MALT1, NR3C1, KLHL41, MICAL2, SCRG1, SPOCK1, NUDT9, HK2, MT1HL1, CYTL1, PIK3IP1, EDN1, IGLL1, CHST3, MYL11, SLC16A2, LYPD1

Link: https://ncbi.nlm.nih.gov/gene/5395
